# Cd133 Adult Exocrine Pancreas GSE64854 1

Organism: Homo sapiens
Source: Enrichr library RNAseq Automatic GEO Signatures Human
Set type: genes differentially expressed between conditions of a GEO RNA-seq study

Up-regulated or higher (250):
A1CF, A2M, AADAC, ABAT, ACKR4, ADD2, AGTR1, AKAP19, AKR1C3, ALDH1L2, ALDOB, ANKDD1A, ANKH, ANKRD22, ANXA10, AOX1, AQP8, ARHGAP32, ATP10B, AVEN, AZGP1, BCAT1, BCL2L14, BCL2L15, BMP8B,
BTG2, C11orf96, C5, C7, CADPS2, CATSPERB, CCDC88A, CCL11, CCND2, CCRL2, CEBPA, CECR2, CEL, CELA2B, CELA3A, CELA3B, CHN2, CHRM3, CMTM8, COL1A2, COL4A4, COL5A3, COL6A3, COXFA4L3, CPA1,
CPA2, CPA3, CPA4, CPB1, CPSF2, CPVL, CTRB1, CTRB2, CTRC, CTRL, CXCL17, CXXC4, DEPDC7, DNAJC12, DPP10, EDNRA, EFHD2, EGF, ELAPOR1, EMP2, ENPP1, ENPP2, EPB41L3, EPB41L4B, ERO1B,
ERP27, F3, FAP, FBXO32, FGF10, FGG, FKBP11, FKBP5, FUT8, FXYD3, G6PC2, GALNT7, GATM, GCG, GFI1, GFPT2, GP2, GPC3, GPR155, GPT2, GPX3, GSTA1, GSTA2, GUCA1C, GXYLT2,
HEPACAM2, HGD, HHLA2, HSD11B1, HTR3A, HTRA1, IGFBP2, IGFBP4, IGFBP5, IL22RA1, IL7, INHBA, INPP1, IRAG2, ITGA1, ITPRID2, KANK4, KBTBD12, KCNJ8, KCNK3, KCNMA1, KCTD14, KCTD15, KIRREL2, KLK1,
LACTB2, LDHB, LTF, LYZ, MAN1A1, MAP3K5, MAT1A, MCOLN2, MECOM, MEDAG, MGST1, MMP9, MXRA5, MYOM1, NIBAN1, NID1, NRCAM, NRG4, NT5C3A, NUCB2, OAF, PALM2AKAP2, PAPSS2, PARM1, PBLD,
PCDHA10, PCSK1, PDE3B, PDGFRB, PDGFRL, PHLDA1, PHYHIPL, PIP5K1B, PLAT, PLTP, PMAIP1, PNLIPRP1, PODXL, PPP1R36, PPY, PRDX4, PRSS1, PRSS12, PRSS2, PRSS3, PSAT1, PTF1A, PTGER4, QPRT, RAB27A,
RAB3C, RAB3D, REG1A, RETREG1, RGS16, RGS4, RHOBTB1, RRBP1, S1PR3, SATB2, SCG2, SCG3, SCG5, SCGN, SDC2, SEPTIN11, SERPINI1, SERPINI2, SLC13A3, SLC16A1, SLC16A10, SLC16A12, SLC1A4, SLC1A5, SLC25A15,
SLC2A14, SLC38A4, SLC38A5, SLC39A8, SLC6A8, SLC7A2, SLC9B2, SLITRK4, SMIM3, SNTB1, SORD, SPCS3, SPINK1, SPOCK1, SPX, SRD5A3, SRGN, SRPX, SRPX2, SST, STEAP1, STMN2, SYCN, SYT4, SYTL5,
TC2N, TENT5C, TGFBR3, THAP12, THBS2, THBS4, THRB, TIMP3, TMEM47, TMEM97, TMOD1, TNC, TPST2, TRAF5, TRHDE, TRIM14, TRPA1, TTR, TXNDC5, UAP1, UGDH, USP13, WIPF1, XBP1, ZNF215

Down-regulated or lower (250):
SFRP5, PAH, PCDH17, ANXA2, CYS1, TRPV6, TMEM35A, CHST9, SLC45A4, ATP1B1, SPNS2, SOX6, BAMBI, GOT1, SLC43A3, CNGA1, LRRC49, ADCY5, F2RL1, ID4, THSD4, ATP1A1, SORL1, PBX3, TM4SF18,
ADRA2A, PRKAR2B, HSD17B2, AJAP1, PMEPA1, TXK, NTRK2, SLC2A12, ANXA9, PDGFC, DRC11, TTYH1, B3GALT5, TMPRSS3, TNFRSF11B, SPATA12, PSG4, KCNJ15, C6orf141, DCDC2, CDX2, P3H2, NMT2, GMCL1, TRAPPC4,
EFNB2, MNX1, HKDC1, FXYD2, CAV2, CADM1, EEPD1, ZNF814, SRGAP3, STMN1, MARCHF3, ENPP5, UPK1B, FGFBP1, SLC3A1, CLDN16, FGFR2, GUCY1A1, PRKCA, SALL4, KRT23, CLTRN, VGLL3, CX3CL1, SORCS1,
ADGRG6, HYAL1, APOBEC3C, SERPINA6, BHLHE41, KAAG1, CMTM7, DUSP5, EPB41L1, LIPH, TSPAN8, ZIK1, TUSC3, CTDSPL, MASP1, MAOB, EFHC1, PFKP, SHANK2, SERPINA5, APCDD1, SULT1C2, SVBP, TGFB2, SLC6A20,
TRAPPC2B, HOGA1, NPPB, PAQR5, EDN2, NEURL3, NUAK2, AUTS2, MUC20, TNFRSF21, PCDH9, ANKRD33B, ATP13A4, SLC17A4, TGFA, IFIT1, MRPL42P4, SLC34A2, RERG, IPCEF1, UGT2A3, SCNN1A, EVA1C, CFAP221, PPARGC1A,
DZIP1, PSG9, IL20RA, TEX9, TNFAIP2, PLPP2, PDE1C, GLIS3, S100A6, IFIT3, RIC8B, ANXA3, BARX2, BCO2, FRAS1, ATF7IP2, MN1, PLD1, CRIM1, GUCA2A, IQCK, EPB41L4A, NAALADL2, SRGAP2C, TPM1,
CXCL6, FLT3, CCN2, MMP7, RFTN2, ZNF577, RBPMS, FGFR3, HLA-B, GRK3, BMP4, CCDC198, ADCY2, NCAM1, IGSF3, ITGB8, NME5, RP11-467J12.4, CFTR, VCAM1, CDH6, DNAAF11, CCL2, ALDH1A2, S100A14,
TMEM265, TNFRSF19, PROM1, ZNF154, FUT3, BCL2, BICC1, TSPAN6, MATN2, DNAI7, AKAP7, MALL, HHEX, ST6GALNAC2, SLC19A3, JAZF1, AK7, SLC4A4, VTCN1, MUC15, RBFOX2, RTP4, ONECUT2, CYP2J2, ZNF135,
ZNF883, IFIT2, SCD5, TMEM139, PDGFD, KRT19, PPP1R1B, ADA2, PKHD1, VAV3, TINAGL1, FAM229B, ERLN, MAML2, MTCL1, FAXDC2, IGSF11, HEG1, SERPINA1, CDKL2, B4GALT4, ITIH5, PDE5A, SCNN1G, LAMC2,
KRT80, SERPINB9, RP11-403F21.4, RAB36, GABRE, ST6GAL1, SV2B, RHPN2, KCNJ16, RNF182, TSHZ2, PDE3A, ALDH1A3, JCAD, SIM1, NPY1R, LIPC, APCS, TLR5, SEMA6A, FOLR1, PLEKHS1, NME7, CLCN4, CA2

Study: GSE64854
